Signature: HEREGULIN
Species: Homo sapiens
Database: PTMsigDB
Category: sites that change under a treatment, curated by PhosphoSitePlus

Proteins with sites that go up (7):
- AKT1 (AKT serine/threonine kinase 1): S473 up; PMID 14633703, 17545609, 16682955, 16843264, 17237269, 21172654 and 4 more
- AR (androgen receptor): Y269 up; PMID 20623637, 20383201, 25950519
- ERBB2 (erb-b2 receptor tyrosine kinase 2): Y1248 up; PMID 12049736, 19205871
- MAPK1 (mitogen-activated protein kinase 1): T185 up; Y187 up; PMID 16682955, 16843264, 17237269, 20471474, 19205871, 20010870
- MAPK3 (mitogen-activated protein kinase 3): T202 up; Y204 up; PMID 16843264, 16682955, 17237269, 19205871, 20471474, 20010870
- SRC (SRC proto-oncogene, non-receptor tyrosine kinase): Y419 up; PMID 19205871, 20010870
- TNK2 (tyrosine kinase non receptor 2): Y284 up; PMID 20623637, 20383201
